BRD-A52530684_-666_MCF7_6.0_h_10.0_um
Homo sapiens, Harmonizome dataset LINCS L1000 CMAP Signatures of Differentially Expressed Genes for Small Molecules

Set type: small molecule perturbation
Association: gene-small molecule associations by differential expression of gene following small molecule perturbation
Measurement: gene expression by L1000 assay

Increased expression (100):
1060P11.3 ADA2 AEBP1 ALDH18A1 ALDH5A1 ANXA1 ANXA4 ARL4C BGN CA1 CALD1 CAV2 CD302 CD36 CD59 CD9 CETN2 CFB CFH CHGB COCH COL10A1 COL11A1 COL1A2 COL3A1
COL5A2 COL6A1 COL6A2 COL6A3 CP DCN DKK3 DPP4 DPYD DPYSL3 EIF2S3 EIF5A EMP1 EPCAM FGG GJA1 GNG10 HLA-DQA1 HLA-DQB1 HSD17B4 IFITM3 IFT57 IGFBP7 KCNH2 KDELR3
KRT18 LAMP3 MALL MAOA MDFIC MICAL2 MLF1 NBR1 NID1 NID2 NMU NPTX2 NTS OGFOD3 P4HA1 PCK1 PCSK6 PLA2G2A PPFIBP1 PRKAR2B PSPH RARRES2 RBKS RGCC RNASE6
RNF5 RPS4Y1 SCNN1A SELENOP SEMA3A SEPTIN10 SERPINA1 SERPINE2 SERPINF1 SFTPA2 SFTPB SFTPC SFTPD SPARC SPON1 SPTSSA SRPX STEAP1 TGFBI THBS1 THBS2 TIMP3 TMEM45A VCAN WASHC3

Decreased expression (166):
HES1, MAFF, NCK1, SLC19A2, PTGER4, IGF1R, JMJD6, LRIG1, BAMBI, SOX9, TACSTD2, ADO, FZD7, MAT2A, KPNA2, PLPP3, RPP38, BASP1, RSBN1, CHD7, SMAD7, H2AX, WEE1, ESR1, PROM1,
TGIF1, TLE1, DBF4, PRDM2, BAG5, HOMER1, NFIL3, UPF2, DUSP5, TICAM1, PIK3R3, SESN1, RRS1, MBP, NUP62, CNOT4, SMAD3, DNAJB1, CYP1B1, AURKA, CELF2, CEBPB, GATA3, YTHDF1, GEMIN4,
MAPK6, TFF1, SALL1, USP6NL, HSP90AA1, SETD5, DCLRE1C, KMT5B, MYC, PLK2, MAP3K4, ZNF217, TAF1D, GABPB1, IER3, STC2, KDM2A, JUNB, SEPHS1, PIK3R1, JARID2, KBTBD2, SLC38A2, PLAGL2, PARP2,
RNF111, HSPA14, PLK1, POLG2, MTF2, XBP1, NRIP1, ZFP36L2, CRK, TIPARP, PHLDA1, CCNF, GTF2H2B, EHD1, TFAP2A, BLCAP, NAV2, CSRNP2, NFKBIA, PPP1R10, ARHGEF3, C6orf62, HSPB8, TNPO1, SERPINB2,
HSPH1, SMAD1, SERTAD2, TSKU, GEM, MCL1, IER5, ZNF281, POGK, CEP350, PSRC1, TLK2, CA12, CDC25A, SLC30A1, ARHGEF2, RBM15, NOP56, ZCCHC2, AFF1, CDK7, MYB, HNRNPA1, SLC7A1, TGFBR3,
IMP3, ABCF3, SUV39H1, KIN, NOL11, IFI44L, SRSF2, FOXJ3, ZBED5, ADNP, DHRS2, SPDEF, EIF5, RYBP, PFKFB3, CHSY1, MED17, TRIM33, PATZ1, SLC5A3, SOX4, BRPF1, HNRNPDL, NOTCH2NLA, TFAP2C,
WIPF2, ADAMTS5, ABL1, IER2, DICER1, NET1, TIMM9, TSC22D2, MED13, KRT14, WAC, FEM1B, TFF3, CEBPA, ISG20L2, TASOR2
